Organism: Homo sapiens
Source: CM4AI KOLF21J CRISPRi Gene Perturbation Atlas, Harmonizome

Up-regulated genes (296):
ABCB11, ACOT1, ACTR1B, ADAM29, ADGRA1, ADGRB1, ADRA1D, AGL, ALOX15, AMDHD1, ANGPTL6, ANGPTL8, ANKRD33B, ANKRD65, ANXA1, ARRDC2, ASIC1, ATP12A, ATP5PB, ATP6V1H, B3GALT4, BCO1, BMP8A, BRICD5, BRIP1,
BTNL3, BUB1B-PAK6, C10orf105, C5AR1, C6orf118, CA1, CACNA1F, CARNS1, CCNI2, CCNY, CD200R1L, CD79A, CD8A, CDC50B, CELF6, CFAP47, CFHR4, CFLAR, CHCT1, CHRNB3, CLCN1, CLDN15, CLEC20A, CLEC2A, CLEC4C,
CLEC7A, CLUL1, CMKLR1, CNGB3, COL6A5, COLEC10, CPHXL, CPNE5, CRTAM, CXCL6, CXCR2, CYP1B1, CYP2A13, CYP4B1, CYSLTR1, DBNL, DCAKD, DDC, DDX3X, DIO1, DLGAP5, DMRTB1, DUSP19, DYNLT2B, ECSIT,
EFCAB3, EFCAB9, EGFLAM, ENTPD8, EPHA3, ETV1, ETV7, EXOSC8, F5, FAM124B, FAM186B, FAM24B, FAM43B, FAM50B, FAM90A11, FBLL1, FBXW11, FLI1, FLT3LG, FMO1, FOSL2, GABRA2, GAGE10, GAL3ST2, GALNT9,
GARIN1B, GIP, GIPR, GJA9, GLB1L2, GNG8, GOLGA8R, GPR150, GPR151, GPR26, GPR3, GPR78, GPRC6A, GSG1, GUCY2D, H1-0, H2AZ1, H2BC21, HAL, HCN1, HCRTR1, HCST, HES2, HSD17B3, IDI2,
IL10RA, IL17C, IL5RA, INPP5B, IQCF1, IQGAP1, ISLR2, IVD, KATNIP, KCNG2, KCNH4, KCNH6, KCTD3, KHDRBS2, KIFC1, KLF9, KMO, LARP1B, LARS1, LAT, LIN37, LINC02798, LOC107986837, LOC122526780, LOC124904542,
LPIN3, LRRC1, LRRC10B, LRRC32, LRRK2, LY6L, LYG2, MBTD1, MCMDC2, MINDY4B, MLKL, MOGAT2, MOK, MTHFD2L, MUC22, MUSTN1, MYL4, MYOZ3, NANOS3, NBPF10, NECAB3, NGF, NID2, NKD2, NLRP3,
NTF3, NTF4, OLFML3, OTOA, P2RY13, PADI3, PALLD, PARP10, PBX1, PCDHA11, PCDHGA5, PDE11A, PIKFYVE, PLA2G4D, PLAGL1, PLB1, PLEK2, PLEKHA4, PLET1, POLR3G, POMC, PPM1L, PPP1R3G, PRKG2, PRR15,
PTGER4, PTGR3, PTGS1, PTPN13, PTX3, PXT1, RAB7B, RAD21L1, RAD51D, RASSF4, RBM44, RBM46, RIPOR3, RNF17, ROBO3, ROBO4, RPS8, RSPO2, SCN1B, SEPTIN7, SERBP1, SERPINB4, SERPINE1, SERPINI2, SERTAD1,
SHBG, SHLD2, SIRT4, SLC15A5, SLC24A5, SLC25A31, SLC45A2, SLC5A8, SMIM26, SOX10, SP140, SP140L, SP8, SPINK9, SPINT4, SRL, SRP19, SRSF4, STARD9, STK39, SV2B, SYN3, SYT13, TBC1D9, TBPL2,
TBX6, TDRD6, TERB1, TESK1, TEX19, TEX48, TFDP2, THRSP, TIMM8B, TMEM176B, TMEM272, TMOD4, TMPRSS13, TNNI3K, TRAM1L1, TRIL, TRIM50, TRIO, TRPV6, TSHZ1, TTI2, TTLL9, UCP1, ULBP3, UNC119B,
UNC5B, UPK1B, UPK2, USP50, VCAN, VCX, VCX3A, VIT, WHAMM, XKR9, XRCC5, YPEL5, ZC3H11C, ZCCHC12, ZDHHC7, ZNF408, ZNF441, ZNF517, ZNF679, ZNF706, ZSCAN22

Silenced gene: CYLD
